# Insoluble Proteins Enriched In Cerebellum Of 12 Wk R6/2 Mice Vs WT PMID29166617

Organism: Homo sapiens
Source: Enrichr library HDSigDB Human 2021
Set type: gene signatures collected for Huntington's disease research
Resource: https://www.hdinhd.org/

Genes (110):
GPD2 GLUD1 CHMP2B UTP14C HSP90AB3P HNRNPCL4 HNRNPCL1 FAM120A TUBA1C GNAS PABPC3 HK1 DDX39B HSPA8 GOT2 GPD1 TPI1 CAMK2G ALDOA KRT8 CTTN ENO3 ACTA2 DIP2A PABPC1
ARGLU1 GAPDH ATP5F1B SLC25A3 DES HNRNPA3 ALDOB UTP14A SUPT16H ATP6V1B2 STXBP2 CYCS PABPC5 NPM1 TRIM2 SRP72 WASF1 GLUL HNRNPA2B1 ADD3 ENO1 ACTG2 ATP5F1A PPIA EEF1A1P5
GLS ATP1A2 DIP2C TUBB1 TRA2A GAPDHS ACTC1 HSP90AA1 ALB ACO2 PABPC1L HSP90AB1 PKLR SMPD3 TUBB2B MAP6 TNIK MTA2 ACSL6 TUBA1B ACTB CS SFPQ GNAO1 PGK2
TUBB CDC42BPA HNRNPC TUBB4A EEF1A1 YWHAZ MAP7D2 HNRNPK ATP6V0A1 CLTC TUBA1A HSPD1 STXBP1 HIRIP3 TUBB3 VIM PGK1 ACTA1 DDX39A RTF1 ACTG1 TUBB4B ZMYND8 TUBB2A MPP2
HNRNPCL2 TUBAL3 HK2 ARHGAP21 SLC25A4 EIF4G3 HSP90AA4P GNAT2 GLUD2 NSF

Study: PMID:29166617
